JUN (DataSet_03_141)
Homo sapiens, KnockTF

Method: differential expression after knockdown or knockout of a transcription factor or cofactor; direction is not given

Most changed genes, in the source's order (500):
ANKRD1 PTGS2 PI3 TGFB2 MAMDC2 CPA4 CEMIP LCE2A CXCL5 IL24 HAS2 LRRN3 DOCK9 IL1R1 NR4A2 PAQR5 SEMA6A TREM1 F2RL2 ITGA1 ALPK2 ODC1 SCN9A PDIA3 TRPA1
DIO2 RGS2 DSP SLC39A10 SNORD113-2 ALCAM GK DDAH1 BDKRB2 BMPER DNAI3 ATP8B1 CSF3 BCL2A1 NDUFAB1 H4C8 EDIL3 EDN1 EREG LMO7 EGR1 FLRT2 IFI27 H4C13 LIF
ARHGAP29 LOX PROS1 INMT FMN1 ANPEP FLRT3 CXCL1 UACA ATP6AP2 CASS4 CXCL10 RGS5 TNC CFH LPCAT2 TPM1 ESM1 KCTD4 ENPP1 GPNMB CLGN EPAS1 MYOCD H4C11
IGFBP3 RAB38 ADAMTS12 PAPPA NCEH1 GADD45A GPR37 IFI6 CAMK1G MIR621 LAPTM5 MITF H4C3 AMIGO2 FBN2 ENTPD7 PHLPP2 FAM117B DTX3L SAT1 SMS SOAT1 SYT16 H1-4 VGLL3
TBC1D2 CALD1 INTU RGS17 NAMPT CDH11 ARRB1 GCNT4 NRG1 DPY19L2 COL4A1 ADAMTS9 AIG1 ATP6V0D2 HIP1 LRRC15 ENDOD1 SLC46A3 SLC20A2 LMCD1 AKR1C2 FRMD6 RHOBTB1 ADAM10 PDCD1LG2
TNFSF4 AKR1C1 SLC36A4 PLPP3 NFE2L3 PRPS1 ARL6IP1 COLEC10 SNORA71B SNORD104 ADAMTS1 RASGRP3 GALNT5 CA9 SEC23A ADGRL4 BCL9 FOXD1 FAS H3C1 EDA2R TAGLN FOSB IL7R ELOVL4
COL10A1 RNU4ATAC LIMK1 FKBP14 CA12 ABCC3 PALLD APOL6 TMTC3 ITPR3 GRIK2 LAMA4 SRPX2 SETDB2 FOS CST1 C18orf54 CFL2 TMEM200A PGM5P2 PRSS23 SSRP1 IL11 MMP1 RRAD
HGF SLC6A15 CDK17 TMX4 PPME1 MIR3143 DKK2 H3C2 TAF9B DCHS1 KPNA6 CDH2 MEST ALDH1A3 FAM171B KCNH1 SNORA38B CYP1B1 NEGR1 NKX3-1 FZD6 SLC38A1 RNF152 GFPT2 GLT8D2
PARP12 TRIM55 DSEL PSG2 MCM6 OGFRL1 C6orf62 IFNE NPTX1 TGFBR3 MIR214 FAM13B H2AC4 USP3 ANGPT1 SECTM1 PARP9 TDRD7 CST4 ENC1 CD276 SLC30A1 RBM24 IGFBP5 PDE5A
AP4E1 CAMK2D DUSP14 PLPPR4 KLHL12 FAT1 SYT11 SNORD75 QKI COL5A2 SLC16A6 ACTA2 SMOC1 STAU1 NT5E EDNRB ARRDC3 H3C12 UGCG KYNU FBLN5 PLCB4 DDX60 PRNP SORT1
OAS3 TRHDE PCDH18 ATP6V0A1 IFIH1 EPHB2 ADGRG6 CCND2 SYNE1 IL6 FLT1 NPAS2 SNORD123 DNAJB4 MED28 NSA2 NNAT CTHRC1 MPHOSPH6 PLK4 VEGFA GLIPR1 HPCAL1 PPP1R3C MTA2
NR1D1 PMAIP1 FAM180A RDH10 NF1 MSH2 AEBP1 NEK7 HERC6 STC2 CDK6 RRM2B SLC38A7 CNN2 MELK KITLG PSTPIP2 CHML RASD1 XYLT1 CHRNA1 RBMS3 OPHN1 TM7SF3 VDR
SCUBE3 LCE4A GPX8 H4C4 PTPN3 PRKG2 ANGPT2 MR1 PPP2R3A ZNF699 IFI44 PARP14 DPY19L2P1 INHBA GSK3B DDIAS CTSC RHPN2 GATAD2B MIR221 BRCC3 SNORD12 S1PR3 RAB3D ANKRD36
H2BC7 IL6ST MIR186 H2AC19 FGF1 THBD ACSL4 PLSCR1 VAMP5 ARHGAP32 MIR635 H3C7 PRIM1 CSGALNACT2 HEXB NUP160 HOXB5 ASCC3 CPNE2 ITGA6 DGKA FERRY3 GALNT1 CCNF EXO1
NDRG1 NIPAL3 CHN1 POLQ ITGA5 MED11 ASS1 GINS1 AK5 H2AX FBXL20 COMMD8 GXYLT1 MCM3 DDX21 DKK3 BRCA1 SMAD1 CRKL ARRDC4 RNU12 CXCL2 TMEM171 MMP10 FANCI
NCKAP1 MASTL SKA1 IER3 PLEKHA3 WNT5A KIFAP3 LCE2B ARSK MME H2BC17 CADM1 RP2 PPFIBP1 SNORA26 SNORD59B TGFBR2 CCDC80 FGF7 THBS1 NR2F2 TEK MIR188 SERINC1 LOC100129550
CCDC14 ADAM17 CAP2 ITGA8 RFWD3 RUMY4 ZFP36 STC1 SH2B3 WDR76 SNORD41 SP100 CENPB LRP8 ELMOD1 NLRP10 NEDD4L WSB2 MAPK8 PNP HSD17B14 CPD INSC LUM TOM1L1
SPRY4 NPTN CKAP2L PAG1 MIR518B CDC25A TIGAR IL18R1 H4C2 LRRCC1 SECISBP2 CXADR FBXO21 CNN3 SLC16A4 IRAK2 ATAD2 TUBD1 MGAT5 ZDHHC7 DGKE UBA7 NRK ZNF542P H3C15
IRS1 POLA1 USP18 SDC4 KCND2 LACTB TMEM45A H2AZ1 TMEM154 SNORA70E SH3PXD2B KAT2B AMPD3 YWHAQ TNFRSF10D DKK1 VTRNA1-3 MMS22L INSIG1 SNORA23 LAMA1 H4C6 ZNF770 RNF138 ATP2B4
ZCRB1 SPRY2 DORIP1 GINS2 H3C13 MEF2C NOX4 CDKN3 CLDN1 SDC2 HSDL2 TFRC ADAM19 SLC25A37 LEPR VCL IKBIP SHISA2 RAD51 MKNK2 SNORA35 RRAS2 RNF6 RHOJ ZNF432
